# BRD-K89692698_-666_HT29_6.0_h_160.0_um

Organism: Homo sapiens
Source: Harmonizome dataset LINCS L1000 CMAP Signatures of Differentially Expressed Genes for Small Molecules
Set type: small molecule perturbation
Association: gene-small molecule associations by differential expression of gene following small molecule perturbation
Measurement: gene expression by L1000 assay

Increased expression (19):
- 1060P11.3
- CAST (calpastatin)
- CCNG2 (cyclin G2)
- COLEC12 (collectin subfamily member 12)
- DDIT4 (DNA damage inducible transcript 4)
- GLUL (glutamate-ammonia ligase)
- HBP1 (HMG-box transcription factor 1)
- HERPUD1 (homocysteine inducible ER protein with ubiquitin like domain 1)
- HMGCS1 (3-hydroxy-3-methylglutaryl-CoA synthase 1)
- IGKC (immunoglobulin kappa constant)
- INSIG1 (insulin induced gene 1)
- KCNK1 (potassium two pore domain channel subfamily K member 1)
- LDLR (low density lipoprotein receptor)
- PCK2 (phosphoenolpyruvate carboxykinase 2, mitochondrial)
- PSAP (prosaposin)
- RPS4Y1 (ribosomal protein S4 Y-linked 1)
- SCD (stearoyl-CoA desaturase)
- SLC38A2 (solute carrier family 38 member 2)
- SQSTM1 (sequestosome 1)

Decreased expression (9):
XIST, HSPB8, POSTN, RBP1, GRWD1, CCND1, CXCL5, CEP15, HOXC6
